BRD-K48596745
Homo sapiens, Harmonizome dataset LINCS L1000 CMAP Chemical Perturbation Consensus Signatures

Set type: small molecule perturbation
Association: gene-small molecule associations by differential expression of gene following small molecule perturbation
Measurement: gene expression by L1000 assay

Increased expression (1):
- E2F2 (E2F transcription factor 2)

Decreased expression (3):
CDC25B, DNM1L, STAP2
